Set: Genes Down-Regulated In Influence Of Cugbp1 KO On Expression In C2C12 Mouse Cells GSE29990
Species: Mus musculus
Database: Enrichr library HDSigDB Mouse 2021
Study: GSE29990
Set type: gene signatures collected for Huntington's disease research
Resource: https://www.hdinhd.org/

Genes (1265):
Eomes, Cdhr2, Espnl, Crybb3, Bend4, Maml1, Sun5, Pnliprp2, Yes1, Hydin, Mall, Trim66, Nlrc5, Trpc4, Zbtb25, C2cd3, Col26a1, Myrip, Sox21, Speg, Prkd2, Krt79, L3mbtl4, Padi3, St8sia6,
Pax2, Ror1, Lrrc3b, Tasor2, Etnk2, Cxcl3, Foxj3, Fxyd6, Spata13, Arx, Noa1, Map2, Clec2l, Pth1r, Jhy, Pde7b, Celf1, Timd4, Fbxl22, Lman1l, Prss54, Plch2, Matk, Pde10a, Atrip,
Foxc1, Pnma5, Lcn6, Plekha7, Ghrhr, Myl9, Cep85l, Uba6, Npr2, Tlr5, Pof1b, Inha, Traf3ip2, Aspa, Ttc39c, Spata18, Ankzf1, Ttbk1, Trpv2, Rab12, Wdr38, Lrrc56, Was, Arhgap26, Aagab,
Twf1, Slc9b2, Pdzd2, Cacfd1, Slc7a10, Mrm1, Prdm8, Nrip2, Col4a6, Upk3a, Dlst, Amz1, Ccdc51, Atp2b3, Wtip, Sstr3, Camk2n1, Ovol3, Tsfm, Gpx6, Cacna1h, Kcnh3, Cldn24, Morn3, Ubr3,
Tubgcp6, Wnt9a, Vav1, Adam2, Ipo11, Ipo5, Myh4, Ndst2, Gdnf, Dlk2, Epo, Aqp8, Apoa1, Nenf, Vsig8, Hmcn1, Proca1, Ptprn2, Dcaf5, Xrcc1, Fgl1, Tnk2, Rflna, Smtnl1, Rab17,
Rrad, Parpbp, Tmprss4, Srsf9, Fuca1, Pip4p2, Pde8b, Abcg1, Gdi1, Muc16, Dnah14, Slc35f1, Cda, Adamts3, Tdh, Kcnip2, Stra6, Cyp7b1, Ly75, Casr, Rbpms, Cavin4, Epn2, Ldhc, Ccdc40,
Slc35f3, Sox6, Hdac5, Shisa2, Tlr9, Nrsn1, Plekhj1, Slc30a3, Rps16, Unc80, Folh1, Gabrg3, Slc22a17, Pnkp, Cd52, Gpsm3, Slc4a7, Iqgap2, Me1, Mpped2, Mocs1, Plvap, Elf4, Retreg1, Triap1,
Tvp23b, Synm, Syt8, Cercam, Igsf8, Nectin4, Zyg11a, Sorl1, Csf3, Aire, Gad2, Hgh1, P2rx2, Large2, Pura, Cep89, Fam219a, S100a6, Rps24, Odam, Myocd, Cfap46, Ccnl1, Pabpn1l, Shoc1,
Lipn, Cdc25c, Rgs18, Hpse, Slc2a4, Begain, Klhl3, Arhgef16, Ucn2, Art4, Lmod1, Gpr132, Efcab10, Klk6, Tns1, Sort1, Epb41l4b, Ggt7, Sst, Sec61a1, Armcx3, Lrrc72, Spag4, Tecpr1, Pvt1,
Tjp2, Paqr6, Eln, Sh3bgrl2, Lrmda, Tbx21, Hdac9, Pde4c, Fam3b, Rtp3, Cnn2, Cmc1, Matn3, Usp53, Dipk2b, Wdr62, Med23, Sqor, Kcnh4, Xkr7, Iqcj, Akain1, Ptgdr2, B3gat1, Clca2,
Wnk4, Pradc1, Prr30, Fam171a2, Shank1, Gnas, Osbpl7, Mn1, Ceacam20, Tlx1, Zzef1, Mmel1, Pcdh17, Nek11, Slc22a2, Jazf1, Flot2, Apobec1, Patj, Clcnkb, Notum, Cux2, Kynu, Atp8b3, Oas2,
Lyl1, Txndc15, Kcnc2, Msi1, Tcirg1, Evx1, Foxb2, Wscd2, Celsr2, C1qtnf4, Prdm14, Ppp1r3f, Col2a1, Actn2, Ido1, Tro, Artn, Nr5a1, Dock7, Palm, Dmrta2, B4galnt3, Dbn1, Cotl1, Haus4,
Vegfc, Gcat, Hes2, Snca, Strc, Mfap2, Atp6v0a4, Cttnbp2, Rpl38, Nt5c1a, Adprhl1, Nkd1, Scara5, Ctdspl, Kank3, Lyg1, Osbpl5, Nipal1, Sv2b, Dipk1c, Frmpd1, Prkar2a, Ip6k2, Eml6, Oca2,
Crocc, Xkr8, Slc22a16, Lsamp, Tnip1, Tmod2, Pla2g2f, Cd163, Hrk, Stab1, Muc2, Brsk2, Lpo, Nanos1, Scaf1, Map3k7cl, Arhgap33, Usp3, Msantd2, Prex1, Ppfibp2, Hoxd3, Dydc2, Dnajc12, Sh3bp1,
Lcorl, Pcbp2, Camk2b, Pdzrn4, Col20a1, Tead3, Slc38a5, Glp2r, Serping1, Cpap, Sema4b, Spag16, Itgae, Alkal1, Iba57, Lhx2, Sema4a, Dntt, Taf1, Hectd1, Dusp5, Barhl1, Tpsb2, Ints1, Itga2b,
Dnm1, Rad52, Ciz1, Misp, Kcnj3, Galnt17, Pik3c2a, Gnb5, Ttll10, Frem1, Il17rb, Hfm1, Arb2a, Tmc7, Ly6g6e, Mrps14, Col17a1, Mlf2, Ipo13, Btbd16, Tor1aip2, Srrm4, Fam151a, Nphp3, Krt82,
Fbxl17, Cntn2, Miga2, Nefh, Mmp10, Krt14, Pbx4, Barx1, Lmtk3, Klhl34, Psen2, Prr14, Mapk13, Fbxw2, Tnnt3, Cdkn2a, Tpo, Cacna1i, Nrtn, Abcc1, Unc5c, Sik3, Hsd17b2, Usp2, Ssh1,
Ttc23, Mef2b, Sorcs1, Pgap6, Scube2, Clec5a, Islr2, Fbrs, Muc5b, Rab3gap1, Mfsd2b, Gpr88, Ppp1r26, Soat2, Pmel, Spata17, Dao, Thsd7b, Rbm48, Ppbp, Cadps2, Etnppl, Fancf, Icam5, Edem2,
Pogk, Fam107a, Cd80, Anxa9, Crybb1, Bcor, Tnfrsf4, Ush1g, Kcnj5, Ripk1, Sntb2, Prss36, Krt5, Tdrp, Adora1, Stard8, Eps8l3, Gcg, Dennd2d, Pogz, Tmprss5, Foxn1, Lars2, Plbd1, Slc23a2,
Drd5, Dnah5, Zc2hc1b, Erlin2, Duoxa1, Abca12, Ap1b1, Kcnk1, Rbpms2, Mbnl1, Krt76, Ctsc, Fundc1, Slc2a8, Phf21b, Lrrc23, Nppb, Rfk, Aldh1l2, Slc25a47, Gsc2, Spag5, Tmc8, Dsg2, Esyt3,
Srgn, Plekhg3, Tnfrsf11a, Atrn, Hoxa4, Adam10, C1ql2, Ifnl2, Mpp4, Sugct, Plb1, Pitpnm1, Bsn, Misp3, Triml1, Myo15b, Tnfrsf12a, Cpeb3, Dgki, Dbndd2, Wdr72, Fam178b, Meioc, Ilf3, Pitpnc1,
Rnf43, Tcerg1l, Foxk1, Zc3h7b, Gbgt1, Prss58, Hoxb3, Atrnl1, B4galnt4, Slc29a3, Vdr, Fxyd1, Thrb, Lrrc4b, Lhb, Sdc3, Cnot8, Grk3, Dsc2, Anapc16, Klk9, Map7, Exosc2, Triobp, Med12l,
Cdyl2, Atxn7l2, Cpz, Galntl6, Scn1b, Clic5, Lingo4, Fry, Slc37a3, Foxp2, Fut7, Fgf21, Dlg2, Pcdh15, Alox15, Pcsk4, Sgms2, Prss3l, Insyn1, Proser2, Ints3, Col4a1, Spmip8, Slc43a2, Myo16,
Camkk2, Rex1bd, Bcl3, Diablo, Kcna2, Abr, Sh2b3, Nudt8, Nktr, Mark1, Kcnk10, Cd164l2, Zfhx4, Ggnbp1, Slfn14, Rprml, Jakmip1, E2f1, Col6a6, C2cd4d, Ccdc125, Lenep, Acsbg2, Eva1a, Slc4a9,
Ebag9, Vwa1, Hps1, Lcn8, Fgf18, Phka2, Myl10, Lemd1, Zdhhc2, Ube2ql1, Smco3, Eya2, Ehd4, Asb16, Dync2i1, Adamts13, Tmem100, Pex14, Cdca2, Spib, Hand1, Bmx, Col9a3, Cd70, Dlx1,
Map3k12, Prss35, Prss38, Hgd, Pigv, Diras1, Tmem260, Lama3, Hes3, Podn, Carns1, Nckap1, Amdhd1, Fcho1, Get1, Dmrtc2, Retn, Cdhr4, Ppp2r2c, Decr2, Prrt2, Chat, Mep1a, Cep131, Setd1b,
Tmie, Slc10a6, Lcp1, Dnah8, Rnf17, Mageh1, Hoxb1, Atp4a, Ntsr2, Pecam1, Pik3r6, Il1rapl1, Cfhr1, Ighm, Ntrk1, Fbxl16, F12, Ankrd1, Micall1, Fam222a, Lrch3, Dnajb8, Kirrel2, Gabrr2, Tm9sf1,
Srgap2, Bbc3, Wnt10b, Trib1, Prdm5, Krt16, Kcnj11, Cul9, Nat8l, Spag6l, Adamts12, Fbxw5, Fbn2, Nudt18, Cygb, Cfc1, Scg3, Nrk, Agpat4, Igfbp3, Ppfia4, Col16a1, Ripor3, Arhgef15, Cd3e,
Stxbp5l, Jph4, Ssc4d, Prkcz, Il22ra2, Htr4, Trim9, Klk15, Vwa5b2, Plgrkt, Mylk4, Nol4l, Zmynd10, Sptbn4, Sema3f, Pwwp3b, Vstm2b, Podxl2, Carmil3, Tnxb, Mea1, Zbtb17, Trim6, Sox7, Ksr2,
Acp7, Mslnl, Hoxb2, Elf3, Hyi, Pkmyt1, Eef1g, Tinagl1, Epn3, Ryr2, Nyap2, Ptov1, Krt80, Sh3tc2, Cox19, Mmp3, Exph5, Adrm1, Rtl6, Slc25a27, Sh2d5, C2cd4c, Dlg4, Senp2, Krt8,
Baiap3, Raver2, Irx1, Trpm3, Vwde, Dlk1, Efhc2, Ankrd13b, Tie1, Tmtc2, Wdr3, Prss16, Chrna3, Atp13a2, Lrrc9, Il17re, Castor1, Pde6b, Septin5, Sypl2, Tspan33, Col14a1, Rufy4, Tyrp1, Loxl1,
Mast1, Nlrp6, Grid2, Yipf1, Maz, Draxin, Ncr1, Upf3a, Krt33a, Epcam, Gnal, Herc4, Shtn1, Ptk7, Hspb9, Srcin1, Clec1a, Arr3, Robo1, Tesk1, Stk11, Mixl1, Runx3, Atp8b4, Vps13d,
Flad1, Itga1, Trim10, Septin4, Usp4, Nsun2, Dnah9, Meg3, Sdk1, Cd2ap, Bcl11a, Shb, Prm1, Edn3, Irx2, Myom1, Slc35f4, Tmem33, Gpr156, Hoxb8, Ccdc116, Eno2, Slc26a5, Col10a1, Pabpc1l,
Pamr1, Acvr2b, Ptf1a, Rcn1, Krtap10-30, Camta1, Obscn, Stag3, Ccin, Mdga1, Aip, Srpk3, Kcp, Hoxd4, Nefm, Pld4, Lcp2, Kcnd1, Krt75, Bspry, Anpep, Oplah, Spi1, Gna15, Ankrd68,
Bhlha15, Stx2, Wnk2, Mtarc1, Mmp24, Lrrc63, St8sia5, Prkg1, Msh2, Acsbg1, Tmem82, Insm1, Primpol, Camkv, Nrg1, Mboat1, Plxnb1, Map3k2, Bscl2, Btbd19, Tulp1, Kcnq2, Calhm6, Ankrd52, Cfap74,
Qprt, Flna, Nr2f2, Aadacl4fm1, Fermt1, Asb4, Olfm4, Ptprz1, Krtap10-4, Cyb561d1, Bpifb6, Tbc1d1, Casp6, Rspo2, Cxcr1, Wwc1, Pstpip1, Pkhd1, Cic, Mast2, Tlcd2, Agfg1, Prr5l, Col12a1, C1galt1,
Reep2, Nckap5l, Ikzf4, Pou6f2, Ttk, St3gal6, Lgr6, Adhfe1, Gfy, Gdpd3, Tcf24, P2rx4, Sox5, Rnf207, Tmem233, Kcne4, Evl, Gon4l, Galnt2, Dpp6, Fhl3, Col25a1, Slc35h1, Kash5, Wfdc5,
Wnt6, Clock, Hrnr, Fam131c, Dusp8, Epc1, Tbc1d16, Svopl, Ago4, Spmip9, Slc2a5, Trak1, Sag, Myef2l, Dbx2, Spatc1l, Ube2o, Wnt5b, Grid2ip, Baz2a, Gpihbp1, Ano4, Cracr2a, Lgalsl2, Ptpn5,
B3gnt8, Dhodh, Sh2d6, Mybphl, Surf2, Sorbs1, Cdcp2, Nos1, Ltbp1, Fignl2, Sirt2, Bend5, Shisa5, Celsr3, Ubxn8, Myo1c, Bpifb3, Ltbp4, Mfsd6, Map3k15, Rims4, Slc16a6, Lbx2, Pcsk5, Dusp26,
Ncf2, Txnrd2, Psmb4, Col7a1, Alpl, Hoxd9, Rnaseh1, Tmem184a, Osbpl1a, Prkar1b, Itgax, Prop1, Wnt4, Dohh, Xkr6, Slc4a11, Rims1, Bcan, Gas2l2, Tnfrsf8, Specc1l, Snx19, Top3a, Pnpla1, Adam33,
Slc26a8, Caln1, Robo3, Tmem123, Pacs1, Usp8, Sh3gl3, Map3k9, Rassf10, Aldob, Ptpru, Sptbn5, Dcp1b, Cnpy1, Pkib, Gigyf2, Gpr65, Mgat5, Rhoh, Sec22a, Dlgap4, Klhdc4, Myh7, Lhx6, Paxbp1,
Ly6g6c, Dqx1, Ldb3, Arhgef4, Ulk1, Jsrp1, Arhgap40, Tcaf1, Zscan2, Galnt16, Fgr, Disc1, Lamc2, Pard3b, Disp3, Cspg4, Klhdc1, Doc2a, C2, Lmbrd2, Mamdc4, Septin1, Gpr153, Gnl3l, Ankrd33,
Cited4, Pidd1, Dhrs3, Reps2, Arhgef28, Ltb4r2, Fjx1, Entpd6, Ginm1, Dcxr, Mmp25, Smarca2, Prickle4, Mcidas, Pltp, Fmo3, Pi16, Drc1, Pla2g12a, Set, Dynlt5, Cacna1f, Lamb3, Slc15a2, Scube3,
Brd3os, Abca13, Nfia, Ncor2, Pfn2, Dmkn, Ucp3, Gfra3, Nexn, Lrfn5, Syp, Pkd2l1, Adgrg5, Bex1, Pigo, Dnajb5, Camk2a, Pigp, Jund, Kcnip1, Nhlrc2, Snx29, Vmo1, Nbeal2, Col4a5,
Clec14a, Cacna1c, Wasf1, Mtmr11, Ppp1r14d, Fggy, Dubr, Stk32a, Gsx1, Wdr45b, Pou6f1, Rbfox3, Zp2, Cacna1a, Commd4, Nox4, Tfap2e, Rorc, Gprin3, Mfap4, Sstr5, Hspa1l, Myo18a, Hdac11, Elovl4,
Fbxo46, Krr1, Rpgrip1, Dnah17, Cdc25a, Clip1, Tpd52l2, Tmem132e, Slit3, Hmcn2, Vegfb, Rbp3, Fbxo2, Pdgfd, Lgi3, Kat6a, Erfl, Mef2c, Lef1, Mcm9, Setbp1, Erf, Cep120, Dph1, Crym,
Ecm2, Dock3, Ccn2, Ankrd34b, Kyat3, Vill, Sp2, Plch1, Zp3, Scn4a, Grap, Dalrd3, Ccl2, Meis2, Saxo4, Rgcc, Ambp, Crocc2, Mapkapk3, Rpl31, Amn, Coasy, Csmd2, Asl, Ryr1,
Aqp9, Bnip2, Tas1r2, Tph2, Tbccd1, Wnt2b, Gprin2, Spidr, Ccdc85c, Pyroxd2, Myrfl, Dnase1l3, Cspp1, Syne1, Slc5a5, Fstl3, Sez6, Rab15, Pdzd7, Rxfp2, Slc6a7, Mok, Cisd2, Txndc8, Syt5,
Jakmip2, Pak6, Crabp1, Syngap1, Myo1f, Mobp, Metap1, Ttc39a, Sncaip, Armc2, Cacna2d2, Suclg2, Astn2, Tmprss7, Plppr3, Kptn, Myo7b, Slc25a42, Sec31b, Myt1l, Gli1, Ruvbl2, Pax8, Tmprss11e, Fam217a,
Fgb, Akt1, Rasgrp2, Fcamr, Bud13, Sirt5, Ppfia2, Fam53b, Adgrd1, Smad9, Skor1, Nscme3l, Smyd1, Unk, Ehbp1l1, Arhgap36, Sowaha, Gsg1, Fmn2, Efcab3, Gcc1, Pla2g4b, Abca4, Relb, Papln,
Brpf1, Aff3, Aifm3, Tspan17, Dazap2, Chp2, Cntnap2, Dhrs13, Drc5, Git2, Iqce, Obsl1, Wdr27, Agrn, Macf1
